Organism: Homo sapiens
Source: Enrichr library L1000 Kinase and GPCR Perturbations
Set type: genes differentially expressed after knockdown, knockout, mutation or overexpression of the named gene
Resource: https://clue.io/

Up-regulated or higher (300):
IFNA6, PHTF1, PRKDC, NEUROD4, SIRT5, CD52, TRBV10-2, ZNF335, SNTB2, MUC5B, ABHD6, MTA1, USP5, SLC67A1-AS, RFWD3, MED31, SCUBE3, NEU2, FAM66D, CPLX2, BTNL3, NLRX1, NDUFB7, ZBTB7A, IGHA1,
CSNK1D, LOC399491, PRM1, MLST8, EXOC7, CACNB1, KIF25-AS1, CORT, FOXE3, UBE2O, E2F2, KCNG1, LHCGR, CDK13, ITPK1, CPLANE2, NPAS1, GABARAPL3, PHLDA3, CCDC82, PRDM16, MAGEB3, OXLD1, CACNA1I, TEX261,
NUP188, AVPR1B, ASB6, MTHFR, PITX3, ZNF675, SEMA3B, RAE1, EHMT1, MAU2, RPL13P5, AVP, AMELY, TNIP3, NTN3, SERGEF, NPTXR, SND1-IT1, KRT19P2, SCN2B, SMAD9, KALRN, LOC100134713, NPPB, TRMT9B,
NUDT7, RPRD1A, GTPBP1, PGK2, GGA3, LLGL1, LOC100507284, ADRB3, DNAAF8, FBXL18, ZP2, FAM86C1P, DLG2, HOXA6, NUDT18, MAGEB4, RECQL5, ZNF292, SF3B3, NBR2, OSBPL7, ZNF688, PPCDC, POGLUT1, GCHFR,
TBR1, SAFB2, TEX28, KRT36, GPX5, HCG4, ATXN2L, SYNGR4, PPY2P, TCF12, CLCN4, RBBP9, CBARP, PCNX2, ASIC2, POLR2A, ZBP1, KATNB1, AP5Z1, NKX6-1, LOC100130741, FOXH1, POU2F2, TOP3B, MED25,
GPR25, KHSRP, NEUROD6, COA4, C22orf31, GNAI1, GSC2, ALKBH4, VWA7, FSCN2, KANSL3, POU2F1, SRRT, ADRB1, DMP1, PTBP1, BRD3OS, REX1BD, NKX2-8, FAM182B, RERE, FCGR1BP, POLR2J4, TBX1, SMIM2,
BRSK2, OR3A2, SNPH, IGFLR1, CCR6, TNP1, CACNA1B, ARL14, TFDP3, FZD8, CDH20, DRICH1, SPHK2, FAM76A, AGAP2, SMPDL3B, FLJ11710, ROS1, KIF5A, RRS1, SLC5A2, CASP9, CTCF, IMPG2, ABCC8,
C3orf36, ZCCHC8, DGKQ, ACTL7B, PTGER1, NFATC3, ADAMTS8, ATXN7L1, ATP6V0A2, CEP164, LMX1B, GPS1, MRM1, PEX5L, MBD3, FMO6P, SPDEF, ASIP, LOC57399, LINC03124, GTF2I, MR1, NEURL1, TNKS, C5,
VSX1, TCOF1, PAX8, IL18BP, MUC8, U2AF2, MED16, LARGE1, RBBP5, HTR7, TMPO, POU4F2, TREH, CFL1, FLJ20712, KCNV1, KCTD17, ERI3, H2AX, PPFIA3, CYLC1, SOCS7, RNF40, RASSF8, CSNK1G1,
FOXL1, TAC3, PGP, ST6GALNAC5, ZNF613, HTR5A, HKDC1, CA5BP1, SPATA31C2, DLX4, GRAP, SUPT7L, CDKL2, PRM2, RPS23, MUL1, RXFP3, NMRK2, FGFR4, GLRA1, MTMR8, SARDH, NCOR2, CXCR4, ZNF444,
H1-1, USP7, GGA1, TKFC, TMEM70, POU3F1, GPR32, OR7C1, TBC1D22B, DUX4L8, NOL9, FASN, RAB11FIP3, PRDM8, ATP1B4, TBX6, CATSPERZ, ADRA1D, OR10C1, CES1, LRRC37A3, CDKL5, HES2, BRF1, SPAG11B,
PHLDB1, PCDHB1, NTRK3, KCNQ3, ACOT7, INPPL1, ANGPT4, MOS, AURKC, PDE11A, ERC2-IT1, CCDC57, ADAM3A, FGF8, HP, MMP24, IRF2BP1, ATP2B3, EDDM3A, IGLV6-57, PHAF1, KCNH1, RABGGTA, TPP1, CNGB3

Down-regulated or lower (300):
CPLANE1, RGS14, GPR85, DHX58, FAAH, H2BC3, POM121L2, SPRY4, CLEC4E, APC, BTN2A1, RWDD1, CHRNA6, BHMT2, ZFTA, MRPL4, ZNF197, TIMM23, CFAP46, GDAP2, GPR75, IFNA4, FAM234B, EPM2A, NCR2,
LOC100131825, CDX4, PRMT2, LOC100127972, DHRS12, CMKLR1, TRIM3, SLC1A2, RPS9, RBM26, ANKRD27, SLC2A4, NMBR, MC1R, SYDE1, YPEL5, GFOD1, STK38, CD47, ZSWIM1, DHX57, PSG11, CEP72, OCRL, LRAT,
GPR50, POLB, HSD17B14, SLC6A5, COL19A1, LIPC, FAM149B1, MEAF6, PCDHA2, WNT10B, OCLM, MSH6, CBLC, OR1E1, FCGR1A, PAQR5, GRIN2B, WDR46, HUWE1, ZFP30, ZC4H2, OGT, RPL10, SENP2, ACR,
ZNF74, HTR7P1, NPR1, MANEA, DRC11, ATG10, PREX2, GSN-AS1, TULP2, MED15, RAD51, RRH, GRIP1, RPGRIP1L, PRDM13, ZNF710, PHLPP1, FABP2, NKX3-1, STRN, PURG, PPP3CB, CLCNKB, ULK4, MSH4,
TXNRD3, ZNF480, CCDC93, TIMP1, DHRS7, CEP350, POLE, APOL5, SNTA1, ADAM15, ZNF550, ITGB1, CDK1, ZNF771, CYP2U1, FASTKD2, PCDHA3, GADD45A, RPS15, FAM163A, ZNF221, OR2B2, NUCB2, CLDN14, OR1F2P,
SNRPA1, S1PR2, FER1L4, CCDC181, TRBC1, TNR, ZNF85, RELA, TMLHE, HTR1E, RAB1A, SLC24A2, CANT1, SLC8A1, ARFGAP1, RLBP1, OR11A1, CSNK1G2, HNRNPC, OR1D2, KRT38, IKZF2, TRAIP, MTNR1A, KLHL23,
SLC20A2, CAPN11, NACA2, TRIO, MROH7, SLC9A7, ERC1, ZXDB, GTF2F2, BTRC, SLC37A1, RGS12, NF1, TBXT, NLRP1, STAMBPL1, PYGL, DOCK10, CIB2, PLEKHF1, EEF1A2, NT5DC2, PDCD11, NDST1, ARHGEF17,
DDX47, SZT2, QSER1, ABCC1, ANKLE2, SCRN3, GRM7, GPR31, VGLL1, H2AC15, NOCT, ADAMTS6, ULBP1, SLC6A2, ALDH1L1, NGDN, EXTL1, GRK4, SUMO1, MRPS16, SEC14L3, TEAD3, DDX1, FBXO4, NYX,
H4C8, GRIK4, ODAD2, CHRNB3, SCN7A, MXD1, ETV6, OPN1SW, LOC100287483, FBXL5, PRR14L, IL12A, UBAP1, ZFP2, EPS8L1, VPS13C, LONP1, OPRM1, CDCA3, ZNF571, LOC100506571, TRIM48, FSHR, CAPG, SSTR3,
MICU1, DSCC1, SLITRK2, IFNA21, CENPT, RAB7A, FYCO1, TUBGCP4, LGALS13, KIAA1614, MAPK4, LIMK2, SGPL1, RGSL1, BTNL2, GOLGA6A, FIRRM, PCDHA5, ZNF8, RPLP0, ABL2, MRPS28, CAMK4, NME1, EDA,
NR2E1, HLCS, NGLY1, RNF31, SP100, ZIC4, PRKN, TSKS, RAB40A, OR6A2, QPCTL, GPR63, ZNF324B, RPL37A, KIF4A, TMEM40, CCNT2, ZNF586, FARS2, RBFA, RAN, FAM204A, LGI2, PNPLA2, LBR,
ADGRB3, CHRM4, ZNF614, MATCAP2, LIN37, DTNB, XCR1, BLZF1, SMG6, RPL7, DNM1L, CMA1, CDADC1, IRGQ, MASP1, SCN4A, FUT5, TDRKH, TUBA4A, ADAM22, KHDC4, ZCCHC4, RFX3, LOXL2, ROCK2

Set: MKNK1 knockdown 96h PC3
